# CPC014 MCF7 6H-BRD-K38615104-10.0

Organism: Homo sapiens
Source: Enrichr library LINCS L1000 Chem Pert
Set type: genes differentially expressed after treatment with a drug or compound
Resource: https://clue.io/

Up-regulated or higher (124):
- PPID (peptidylprolyl isomerase D)
- TAF1D (TATA-box binding protein associated factor, RNA polymerase I subunit D)
- RADX (RPA1 related single stranded DNA binding protein, X-linked)
- TP53AIP1 (tumor protein p53 regulated apoptosis inducing protein 1)
- IER3IP1 (immediate early response 3 interacting protein 1)
- COPZ1 (coat protein complex I subunit zeta 1)
- DICER1 (dicer 1, ribonuclease III)
- ZNF821 (zinc finger protein 821)
- NPM1 (nucleophosmin 1)
- BTBD3 (BTB domain containing 3)
- BCKDHB (branched chain keto acid dehydrogenase E1 subunit beta)
- ZNF862 (zinc finger protein 862)
- AMHR2 (anti-Mullerian hormone receptor type 2)
- TEAD3 (TEA domain transcription factor 3)
- PTMA (prothymosin alpha)
- PNLIPRP2 (pancreatic lipase related protein 2 (gene/pseudogene))
- KNL1 (kinetochore scaffold 1)
- ANGPT2 (angiopoietin 2)
- BCLAF1 (BCL2 associated transcription factor 1)
- NR4A3 (nuclear receptor subfamily 4 group A member 3)
- NRF1 (nuclear respiratory factor 1)
- NR3C2 (nuclear receptor subfamily 3 group C member 2)
- DOCK6 (dedicator of cytokinesis 6)
- DGUOK (deoxyguanosine kinase)
- COLGALT2 (collagen beta(1-O)galactosyltransferase 2)
- NR3C1 (nuclear receptor subfamily 3 group C member 1)
- KAZN (kazrin, periplakin interacting protein)
- CYP1A2 (cytochrome P450 family 1 subfamily A member 2)
- ASCC1 (activating signal cointegrator 1 complex subunit 1)
- P2RY2 (purinergic receptor P2Y2)
- TGFB2 (transforming growth factor beta 2)
- USP19 (ubiquitin specific peptidase 19)
- ADAM17 (ADAM metallopeptidase domain 17)
- AHCYL2 (adenosylhomocysteinase like 2)
- DDX28 (DEAD-box helicase 28)
- PATJ (PATJ crumbs cell polarity complex component)
- SNHG32 (small nucleolar RNA host gene 32)
- CRY2 (cryptochrome circadian regulator 2)
- IL22RA1 (interleukin 22 receptor subunit alpha 1)
- IFNA14 (interferon alpha 14)
- APOBEC3A (apolipoprotein B mRNA editing enzyme catalytic subunit 3A)
- GAS8-AS1 (GAS8 antisense RNA 1)
- DDB1 (damage specific DNA binding protein 1)
- CCDC81 (coiled-coil domain containing 81)
- BRD4 (bromodomain containing 4)
- AGER (advanced glycosylation end-product specific receptor)
- LOX (lysyl oxidase)
- NPR2 (natriuretic peptide receptor 2)
- MSX1 (msh homeobox 1)
- C1orf56 (chromosome 1 open reading frame 56)
- TSSK2 (testis specific serine kinase 2)
- BABAM2 (BRISC and BRCA1 A complex member 2)
- ATP6V0A1 (ATPase H+ transporting V0 subunit a1)
- KCNQ2 (potassium voltage-gated channel subfamily Q member 2)
- IFNW1 (interferon omega 1)
- MLNR (motilin receptor)
- IDH3G (isocitrate dehydrogenase (NAD(+)) 3 non-catalytic subunit gamma)
- NOTCH2 (notch receptor 2)
- ZBTB24 (zinc finger and BTB domain containing 24)
- ADCK2 (aarF domain containing kinase 2)
- COCH (cochlin)
- COPE (coat protein complex I subunit epsilon)
- LIMCH1 (LIM and calponin homology domains 1)
- ASS1 (argininosuccinate synthase 1)
- PRPF18 (pre-mRNA processing factor 18)
- UCP3 (uncoupling protein 3)
- TNFAIP8 (TNF alpha induced protein 8)
- ATP6V0E1 (ATPase H+ transporting V0 subunit e1)
- CENPS (centromere protein S)
- ABCF2 (ATP binding cassette subfamily F member 2)
- DGCR6L (DiGeorge syndrome critical region gene 6 like)
- ARHGEF18 (Rho/Rac guanine nucleotide exchange factor 18)
- TMEM156 (transmembrane protein 156)
- IGF2R (insulin like growth factor 2 receptor)
- ZFAND5 (zinc finger AN1-type containing 5)
- KLHL20 (kelch like family member 20)
- CAMK2B (calcium/calmodulin dependent protein kinase II beta)
- ANXA2P2 (annexin A2 pseudogene 2)
- TGM2 (transglutaminase 2)
- GJD2 (gap junction protein delta 2)
- ABCC3 (ATP binding cassette subfamily C member 3)
- CD164 (CD164 molecule)
- FPR2 (formyl peptide receptor 2)
- PROM1 (prominin 1)
- ZNF83 (zinc finger protein 83)
- IGSF3 (immunoglobulin superfamily member 3)
- CYBB (cytochrome b-245 beta chain)
- LINC00574 (long independently transcribed non-coding RNA 574)
- ECPAS (Ecm29 proteasome adaptor and scaffold)
- COPS7B (COP9 signalosome subunit 7B)
- JUN (Jun proto-oncogene, AP-1 transcription factor subunit)
- PRDM5 (PR/SET domain 5)
- NR2E3 (nuclear receptor subfamily 2 group E member 3)
- C2CD2L (C2CD2 like)
- ASAP2 (ArfGAP with SH3 domain, ankyrin repeat and PH domain 2)
- ANK2 (ankyrin 2)
- KIAA0319L (KIAA0319 like)
- KCNQ1 (potassium voltage-gated channel subfamily Q member 1)
- CD3E (CD3 epsilon subunit of T-cell receptor complex)
- ASAP3 (ArfGAP with SH3 domain, ankyrin repeat and PH domain 3)
- ID4 (inhibitor of DNA binding 4)
- APOA1 (apolipoprotein A1)
- IDH3B (isocitrate dehydrogenase (NAD(+)) 3 non-catalytic subunit beta)
- HNRNPA3 (heterogeneous nuclear ribonucleoprotein A3)
- PHC1 (polyhomeotic homolog 1)
- PTPRC (protein tyrosine phosphatase receptor type C)
- DOCK9 (dedicator of cytokinesis 9)
- DTX2 (deltex E3 ubiquitin ligase 2)
- GPR85 (G protein-coupled receptor 85)
- GNA11 (G protein subunit alpha 11)
- LOC100507009
- IGFALS (insulin like growth factor binding protein acid labile subunit)
- CLOCK (clock circadian regulator)
- NRP1 (neuropilin 1)
- COPS8 (COP9 signalosome subunit 8)
- KCNA3 (potassium voltage-gated channel subfamily A member 3)
- IQCH (IQ motif containing H)
- IQCC (IQ motif containing C)
- ANGEL2 (angel homolog 2)
- ACSBG1 (acyl-CoA synthetase bubblegum family member 1)
- CAPN10 (calpain 10)
- EDNRB (endothelin receptor type B)
- MPP3 (MAGUK p55 scaffold protein 3)
- LBP (lipopolysaccharide binding protein)

Down-regulated or lower (224):
ABCD2, ABCF1, ABLIM1, ACAT1, ACTB, ADAM22, ADCK2, ADCY2, ADH5, ADSL, AGK, AGRP, AIDA, AIPL1, AKAP13, AKT3, ALDOC, AMDHD2, ANGPTL2, ANKRD10, ANKRD36BP2, ANXA5, AOC4P, AOX1, APAF1,
APLP2, APOM, AQP1, AQP3, AQP4, ARG2, ARHGAP25, ARHGAP32, ARHGAP44, ARHGEF12, ARID5B, ARL1, ARL4D, ARL6IP4, ASB1, ASMT, ATG9A, ATP2A3, ATP2B2, ATP6AP2, ATP6V1D, ATP8B4, ATP9A, AUH, AVPR1A,
B3GALNT1, B3GNT1, BABAM2, BAD, BASP1, BBS9, BET1, BMAL2, BMS1, BNIP3L, BSPRY, C2, C3, CARMIL1, CASP10, CAT, CBR3, CCDC93, CCN2, CCNT2, CD2BP2, CD3G, CD4, CD6, CD86,
CDH1, CDK18, CDKN1C, CENPC, CEP112, CHD3, CHD7, CHI3L1, CLEC16A, CNIH1, COL5A1, COPZ2, CRBN, CREBBP, CTF1, CTRL, CYLD, CYP27B1, CYP7B1, DAP, DAXX, DCN, DDB2, DDX19A, DHX34,
DICER1, DLEU1, DMAC2L, DNALI1, DOK5, EDNRB, EED, EEF1D, EGFR, EIF2B1, ELAC1, EML3, ERAP1, EXOC3, FAM13A, FBXL12, FCGBP, FGF6, FGFR2, FKBP4, FKSG49, FLNB, FLT3LG, FMNL1, FN1,
FOXC2, FOXJ2, FSCN1, FTCD, FUBP3, FUT7, GALNT11, GALNT2, GFER, GFPT2, GGA1, GGTLC2, GJB1, GK, GNA12, GNAL, GNAS, GOSR1, GOSR2, GPX7, GUCA1A, HADHA, HAND2, HEBP1, HEG1,
HFE, HIF1AN, HIKESHI, HLA-C, HLA-DRA, HLA-E, HLF, HLTF, HOPX, HROB, HSP90AB1, HSP90B1, HSPH1, ICAM1, ICAM3, IGHM, IPO13, ISOC1, JADE2, JMJD6, KCNH1, KHDC4, KIF14, KLF9, KLHL21,
KRT8P12, KXD1, LIPA, LPGAT1, MELK, MNAT1, NREP, NUSAP1, OGFOD3, OPLAH, OXA1L, PCM1, PFKL, PHGDH, PLAAT1, PLSCR4, PLXNA1, PPP1R14B, PRDM2, RAB3GAP1, RFC2, RFX1, RGS5, RPL18, RPN1,
RXYLT1, SFN, SIKE1, SLC19A4P, SLC22A1, SLC3A2, SMNDC1, SORBS3, SPAG7, SSTR3, STAT3, STAT5B, TAPBP, TASOR2, TIMP2, TMCO1, TMEM97, TOMM70, TRMT5, TSR3, USP14, WASHC5, XPNPEP1, ZNF586
